# BRD-K02708799_GSK-1059615_MCF10A_3_h_10_um

Organism: Homo sapiens
Source: Harmonizome dataset LINCS L1000 CMAP Signatures of Differentially Expressed Genes for Small Molecules
Set type: small molecule perturbation
Association: gene-small molecule associations by differential expression of gene following small molecule perturbation
Measurement: gene expression by L1000 assay

Increased expression (163):
1060P11.3, ABAT, ABHD4, ACSL1, ADAM10, ADH1B, AKAP13, AKR1C3, ALDOC, ANGPTL2, ANKRD10, APLP2, ARID5B, ARL6IP5, ATP9A, BCL6, BTG1, C14orf132, CBLB, CBS, CCNG1, CCNG2, CD59, CDIPT, CDK19,
CDKN1B, CDKN1C, CFH, CLEC7A, COBLL1, COLEC12, CRYAB, CSGALNACT1, CXCL12, CXCL13, CXCL9, CXCR4, CYP1B1, DEPP1, DHRS3, DKFZP586I1420, DOCK9, DOK5, DUSP22, EML1, ENPP2, EPHA3, FABP4, FAM13A, FARP1,
FBXL12, FKBP5, FOLR1, FOXN3, FOXO1, FOXO3, FZD7, GATA3, GBP2, GPNMB, GPX3, GPX4, H1-2, H2AC6, H2BC12, H2BC12L, H2BC5, HBP1, HECA, HERPUD1, HLA-DPB1, HNRNPD, HOXA5, HOXC6, ID2,
IGF1R, IGFBP5, IL6R, IRS2, KDM5D, KHDC4, KIF5C, KLF9, KRT7, LEPR, LIMCH1, LOX, LUM, MAF, MAFB, MAGEA3, MFAP5, MGP, MKNK2, MXRA5, N4BP2L2, NEAT1, NFIB, NFKBIA, NNMT,
NPC2, NPY1R, NR3C1, NUPR1, OLFM1, OSBPL1A, P4HTM, PABPC4, PAN2, PAPSS2, PBX3, PDCD4, PDE4DIP, PDK4, PEBP1, PER1, PIK3IP1, PINK1, PLS3, PNKP, POSTN, PRKD1, PTK2, RARRES1, RGS2,
RSRP1, RUNX1T1, SCARB2, SELENOP, SERPINA3, SESN1, SIDT2, SKAP2, SLA, SLC35E2B, SLC35F2, SLC38A2, SLC39A14, SOD2, SOX4, SPAG4, SPINK1, STC2, SULF1, SYNE2, SYNM, TCF4, TCTA, TFPI, THBS2,
TLR4, TMEM100, TMSB15A, TMT1A, TRPS1, TSC22D3, TUG1, TUSC3, TXNIP, UCHL1, VAV3, VCAN, ZBTB16

Decreased expression (154):
SMURF2, GRIA2, SOX9, ALDH1A3, TM4SF1, RRS1, F3, AQP3, DUSP14, CX3CR1, DUSP5, TNFRSF12A, PCP4, ACTN1, MAT2A, PNP, MAFF, SPRR3, SPRR1B, SLPI, PPRC1, SFN, PDE8B, NOP16, PHLDA2,
ZFP36L1, RAB38, MYC, CEACAM5, NXT1, KPNA3, TUBB2A, ZYX, CAMK2N1, CDC25A, OLFM4, GLIPR1, NR4A1, PGAM1, PLAC8, GPRC5A, BHLHE40, PDP1, ECM1, RGCC, SPINK5, CXCL1, DUSP4, SPRY2, CRCT1,
IL1RAP, PHLDA1, WNT5A, CCN1, HBEGF, PTGDS, S100A7, POLR1C, NR4A2, SLC16A3, KRT13, AKAP8, ODC1, EGR3, LRIG1, HMGCS1, S100A8, HSPA1A, DLC1, KRT4, SPRR2B, LIMA1, ID1, F2RL1, VWF,
EPHA2, ARHGEF2, PLAUR, JUNB, TCL1A, ETS1, KLF10, BAG3, DUSP7, LGALS1, HBB, MME, ENC1, TPM4, CEACAM6, SRGN, PDGFA, G0S2, C1orf116, FOSL1, ADRB2, JAG1, HES1, RRBP1, MAP2K3,
RPP38, S100P, CYB5A, KRT18, HMGA2, IGF2BP3, SRSF7, EGR2, MALL, PI3, LCN2, HOXA10, EGR1, DUSP6, GALNT7, EMP1, DKK3, RPIA, H4C3, LIF, TGFA, STEAP1, ADORA2B, GTPBP4, IER2,
CD9, FJX1, CCND2, SPRY4, S100A9, HBD, SERPINB2, LEF1, CXCL8, VAMP8, FGFBP1, G3BP1, TACSTD2, NOP56, CSTA, SDC4, IER3, GNA15, FERMT1, CCND1, NT5E, CST7, CTSC, SPRR1A, TBP,
SCGB2A1, EREG, IL1B, FHL2
